Organism: Homo sapiens
Source: Enrichr library LINCS L1000 Chem Pert
Set type: genes differentially expressed after treatment with a drug or compound
Resource: https://clue.io/

Up-regulated or higher (47):
ACOT9, ALDH6A1, AMPH, ANGPT2, APBA1, ARHGEF6, ARIH1, ARIH2, ATXN10, BAZ2A, BRWD1, CAPN6, CAPZA2, CASP1, CCDC30, CCNL2, CD209, CLCA2, COLGALT2, DDX19A, DEFB1, ERG, ERG28, GM2A, HILPDA,
HNRNPH2, HTR3A, IGF1R, JMJD7, KCNF1, LIMCH1, MAPKBP1, NALF2, NEUROG3, NR2C2, PAH, PGM5, PKLR, RAP2A, RNMT, SGF29, SLC14A2, TAFAZZIN, TGM1, TNFRSF25, WNT7A, WSB2

Down-regulated or lower (36):
KNL1, HUS1, NRP1, ZNF862, ATAD2, ERLIN1, ADA, CEP97, AMDHD2, APRT, MATR3, COL11A2, B4GALT7, GOLGA1, ABCD3, CDC14B, AAGAB, CARMIL1, DDX23, LMO4, FERMT2, CBLB, ANKRA2, DR1, DICER1,
IGFBP1, PSMD9, NPHP4, ALOX5AP, TES, PRDM5, GABPB1, WDR83OS, APOC4, SMYD3, ASGR2

Gene list: CPC001 HA1E 24H-vegf receptor 2 kinase inhibitor iv-10.0
